LJP008 HCC515 24H-MK-1775-1.11
Homo sapiens, Enrichr library LINCS L1000 Chem Pert

Set type: genes differentially expressed after treatment with a drug or compound
Resource: https://clue.io/

Up-regulated or higher (67):
- AARS1 (alanyl-tRNA synthetase 1)
- AMDHD2 (amidohydrolase domain containing 2)
- APOBEC3B (apolipoprotein B mRNA editing enzyme catalytic subunit 3B)
- ARHGEF2 (Rho/Rac guanine nucleotide exchange factor 2)
- ASNS (asparagine synthetase (glutamine-hydrolyzing))
- ASPM (assembly factor for spindle microtubules)
- ATF3 (activating transcription factor 3)
- ATF4 (activating transcription factor 4)
- AURKA (aurora kinase A)
- BIRC5 (baculoviral IAP repeat containing 5)
- CCNB2 (cyclin B2)
- CCNG2 (cyclin G2)
- CENPE (centromere protein E)
- CFD (complement factor D)
- CIRBP (cold inducible RNA binding protein)
- CLDN3 (claudin 3)
- COL9A2 (collagen type IX alpha 2 chain)
- CSTA (cystatin A)
- CYP1A1 (cytochrome P450 family 1 subfamily A member 1)
- DDIT3 (DNA damage inducible transcript 3)
- DNAJB2 (DnaJ heat shock protein family (Hsp40) member B2)
- EIF4EBP1 (eukaryotic translation initiation factor 4E binding protein 1)
- EZH2 (enhancer of zeste 2 polycomb repressive complex 2 subunit)
- FLNA (filamin A)
- FOXO3 (forkhead box O3)
- GADD45A (growth arrest and DNA damage inducible alpha)
- GALNT7 (polypeptide N-acetylgalactosaminyltransferase 7)
- GNPDA1 (glucosamine-6-phosphate deaminase 1)
- H1-10 (H1.10 linker histone)
- H1-2 (H1.2 linker histone, cluster member)
- H2AC6 (H2A clustered histone 6)
- H2BC12 (H2B clustered histone 12)
- H2BC12L (H2B clustered histone 12 like)
- HMMR (hyaluronan mediated motility receptor)
- HOMER3 (homer scaffold protein 3)
- HOXC6 (homeobox C6)
- IGFBP2 (insulin like growth factor binding protein 2)
- KDM5B (lysine demethylase 5B)
- KIF14 (kinesin family member 14)
- KIF20A (kinesin family member 20A)
- MTHFD2 (methylenetetrahydrofolate dehydrogenase (NADP+ dependent) 2, methenyltetrahydrofolate cyclohydrolase)
- NEFL (neurofilament light chain)
- NEU1 (neuraminidase 1)
- NIBAN1 (niban apoptosis regulator 1)
- NMU (neuromedin U)
- NPY (neuropeptide Y)
- NRGN (neurogranin)
- NRIP3 (nuclear receptor interacting protein 3)
- NUSAP1 (nucleolar and spindle associated protein 1)
- PHGDH (phosphoglycerate dehydrogenase)
- PHLDA1 (pleckstrin homology like domain family A member 1)
- PLK1 (polo like kinase 1)
- PPP1R15A (protein phosphatase 1 regulatory subunit 15A)
- PYCR1 (pyrroline-5-carboxylate reductase 1)
- RAD9A (RAD9 checkpoint clamp component A)
- RELB (RELB proto-oncogene, NF-kB subunit)
- SERPINI1 (serpin family I member 1)
- SHMT2 (serine hydroxymethyltransferase 2)
- SLC3A2 (solute carrier family 3 member 2)
- SLC7A11 (solute carrier family 7 member 11)
- SNHG32 (small nucleolar RNA host gene 32)
- SQSTM1 (sequestosome 1)
- STC2 (stanniocalcin 2)
- TRIP6 (thyroid hormone receptor interactor 6)
- TSC22D3 (TSC22 domain family member 3)
- UBE2S (ubiquitin conjugating enzyme E2 S)
- YKT6 (YKT6 vesicular SNARE protein)

Down-regulated or lower (77):
ACKR3, ARL4C, B4GALT6, C1S, CASK, CCL2, CD200, CDH11, CNN3, COL6A1, COQ8A, CPB1, CYB5B, DAB2, DACT1, DPYSL2, DSP, FGFR3, FKBP11, FLRT2, GJA1, GOT2, GPM6B, GRWD1, HEPH,
HK1, HSPA1A, HSPD1, HSPH1, IMPA2, KCTD12, LOXL2, LXN, MAF, MAGEA12, MAGEA3, MAGEA6, MAP7, MDFIC, MMP12, MN1, MSH6, MYH10, PI3, PLAGL1, PLBD1, PLIN2, PLOD2, POSTN, PRORP,
PTGIS, RARRES2, RASSF2, RHCG, RPN1, S100A7, S100A9, SFRP1, SLC16A1, SLC29A1, SLC39A14, SLC5A3, SPARC, SPRR1A, SPTSSA, TBC1D4, TFRC, THBS2, TIMP3, TMEM97, TMX1, TPPP3, TRIB2, UNG, VCAN,
VDAC3, ZDHHC6
